Compound: LY-294002
Species: Homo sapiens
Database: DSigDB
Evidence: expression signature from Connectivity Map microarrays

Down in HL60 cells (52):
CCL2, FCGR1CP, PUS7, CCND2, TRIB3, NR2F2, PLA2G7, PUS1, SQLE, CTH, MYC, HP, FCGR1A, CBS, SNORD14C, CTSG, NOP16, ATF5, CYP1B1, SERPINB2, PRDX4, PAK1IP1, SLC7A5, RRS1, ORM2,
CACNA2D3, FABP5, SLC7A11, ORM1, YWHAQ, INSIG1, PSAT1, HSPH1, CHAC1, SLC29A2, HGF, SOX4, LRP8, SNORD14D, FCGR1BP, CCDC86, EBNA1BP2, BCL11A, TNS1, PALM2AKAP2, SACS, HMGCS1, BATF3, HSPA8, HSPE1,
MSMO1, STC2

Up in HL60 cells (22):
EGR1, H2AC18, H2AC19, H2AC6, H2AC7, H2BC21, H2BC5, H2BC9, H3C1, H3C10, H3C11, H3C12, H3C2, H3C3, H3C4, H3C6, H3C7, H3C8, KRCC1, LARP1, PDPK1, SAT1

Down in MCF7 cells (24):
ADORA2B, BAG2, BCL3, C2CD2, CCNE2, CDC25A, CXCL12, DNAJA1, EGR3, FGFR3, GABPB1, GJA1, JMJD6, MRPS12, NACC2, NUP98, P2RY2, PHLDA2, PLIN2, POLE2, SFN, SRSF7, SYNCRIP, UTP18

Up in MCF7 cells (83):
- H4C8 (H4 clustered histone 8)
- H4C2 (H4 clustered histone 2)
- YPEL5 (yippee like 5)
- H2AC18 (H2A clustered histone 18)
- H2BC12L (H2B clustered histone 12 like)
- TXNIP (thioredoxin interacting protein)
- KLHL24 (kelch like family member 24)
- H3C10 (H3 clustered histone 10)
- H2AC6 (H2A clustered histone 6)
- H2AC15 (H2A clustered histone 15)
- BNIP3L (BCL2 interacting protein 3 like)
- KDM3A (lysine demethylase 3A)
- CALHM2 (calcium homeostasis modulator family member 2)
- H2BC9 (H2B clustered histone 9)
- H3C1 (H3 clustered histone 1)
- H2BC6 (H2B clustered histone 6)
- H2AC8 (H2A clustered histone 8)
- NBR1 (NBR1 autophagy cargo receptor)
- SLC35E2A (solute carrier family 35 member E2A (pseudogene))
- H3C3 (H3 clustered histone 3)
- GABARAPL3 (GABA type A receptor associated protein like 3 (pseudogene))
- H4C14 (H4 clustered histone 14)
- ANKRA2 (ankyrin repeat family A member 2)
- H3C11 (H3 clustered histone 11)
- H2AC13 (H2A clustered histone 13)
- H3C6 (H3 clustered histone 6)
- H2BC4 (H2B clustered histone 4)
- DEPTOR (DEP domain containing MTOR interacting protein)
- H3C2 (H3 clustered histone 2)
- IRS2 (insulin receptor substrate 2)
- H4C15 (H4 clustered histone 15)
- GPRC5A (G protein-coupled receptor class C group 5 member A)
- H2AC7 (H2A clustered histone 7)
- BRD8 (bromodomain containing 8)
- CCDC28A (coiled-coil domain containing 28A)
- H2BC5 (H2B clustered histone 5)
- CCNG2 (cyclin G2)
- BCL6 (BCL6 transcription repressor)
- H3C12 (H3 clustered histone 12)
- H4C11 (H4 clustered histone 11)
- SPSB3 (splA/ryanodine receptor domain and SOCS box containing 3)
- COQ8A (coenzyme Q8A)
- H2BC21 (H2B clustered histone 21)
- APOLD1 (apolipoprotein L domain containing 1)
- H2AC17 (H2A clustered histone 17)
- ATG13 (autophagy related 13)
- H4C4 (H4 clustered histone 4)
- H3C7 (H3 clustered histone 7)
- SLC35E2B (solute carrier family 35 member E2B)
- H4C6 (H4 clustered histone 6)
- GRB7 (growth factor receptor bound protein 7)
- H2AC19 (H2A clustered histone 19)
- H2BC8 (H2B clustered histone 8)
- HECA (HECA ribonucleoprotein granule regulator)
- MARF1 (meiosis regulator and mRNA stability factor 1)
- H2BC7 (H2B clustered histone 7)
- H3C4 (H3 clustered histone 4)
- GABARAPL1 (GABA type A receptor associated protein like 1)
- H4C12 (H4 clustered histone 12)
- H2BC10 (H2B clustered histone 10)
- GLS (glutaminase)
- H4C9 (H4 clustered histone 9)
- H4C1 (H4 clustered histone 1)
- NCALD (neurocalcin delta)
- H2AC11 (H2A clustered histone 11)
- CDK19 (cyclin dependent kinase 19)
- HBP1 (HMG-box transcription factor 1)
- H2AC4 (H2A clustered histone 4)
- H4C16 (H4 histone 16)
- PNRC1 (proline rich nuclear receptor coactivator 1)
- H3C8 (H3 clustered histone 8)
- STON1 (stonin 1)
- BTG1 (BTG anti-proliferation factor 1)
- H4C3 (H4 clustered histone 3)
- H2AC12 (H2A clustered histone 12)
- RPS6KA5 (ribosomal protein S6 kinase A5)
- H2AC16 (H2A clustered histone 16)
- WDR19 (WD repeat domain 19)
- CBLB (Cbl proto-oncogene B)
- H4C13 (H4 clustered histone 13)
- H4C5 (H4 clustered histone 5)
- ADARB1 (adenosine deaminase RNA specific B1)
- LGALS8 (galectin 8)

Down in PC3 cells (41):
- BAG2 (BAG cochaperone 2)
- CCDC86 (coiled-coil domain containing 86)
- COA7 (cytochrome c oxidase assembly factor 7)
- CXCL1 (C-X-C motif chemokine ligand 1)
- CXCL8 (C-X-C motif chemokine ligand 8)
- DDIT4 (DNA damage inducible transcript 4)
- DNAJB1 (DnaJ heat shock protein family (Hsp40) member B1)
- FARSA (phenylalanyl-tRNA synthetase subunit alpha)
- FGFBP1 (fibroblast growth factor binding protein 1)
- GBX2 (gastrulation brain homeobox 2)
- GRAMD2B (GRAM domain containing 2B)
- HAS2 (hyaluronan synthase 2)
- HK2 (hexokinase 2)
- HSPA1A (heat shock protein family A (Hsp70) member 1A)
- HSPA1B (heat shock protein family A (Hsp70) member 1B)
- IFRD1 (interferon related developmental regulator 1)
- IL7R (interleukin 7 receptor)
- JMJD6 (jumonji domain containing 6, arginine demethylase and lysine hydroxylase)
- LAD1 (ladinin 1)
- MCM10 (minichromosome maintenance 10 replication initiation factor)
- MCM4 (minichromosome maintenance complex component 4)
- MRPS12 (mitochondrial ribosomal protein S12)
- NAA15 (N-alpha-acetyltransferase 15, NatA auxiliary subunit)
- NOP16 (NOP16 nucleolar protein)
- P2RY2 (purinergic receptor P2Y2)
- PALMD (palmdelphin)
- PNN (pinin, desmosome associated protein)
- PNO1 (partner of NOB1 homolog)
- PPIF (peptidylprolyl isomerase F)
- RANBP6 (RAN binding protein 6)
- RRP15 (ribosomal RNA processing 15 homolog)
- RRS1 (regulator of ribosome synthesis 1)
- SERPINE1 (serpin family E member 1)
- SPHK1 (sphingosine kinase 1)
- SRSF3 (serine and arginine rich splicing factor 3)
- SRSF7 (serine and arginine rich splicing factor 7)
- STIP1 (stress induced phosphoprotein 1)
- TIPIN (TIMELESS interacting protein)
- TRIM16 (tripartite motif containing 16)
- UTP18 (UTP18 small subunit processome component)
- WT1 (WT1 transcription factor)

Up in PC3 cells (45):
- ITGA2 (integrin subunit alpha 2)
- NCALD (neurocalcin delta)
- CEP68 (centrosomal protein 68)
- ARL14 (ARF like GTPase 14)
- IRS2 (insulin receptor substrate 2)
- H2BC8 (H2B clustered histone 8)
- MARF1 (meiosis regulator and mRNA stability factor 1)
- PIM1 (Pim-1 proto-oncogene, serine/threonine kinase)
- CD55 (CD55 molecule (Cromer blood group))
- MT1H (metallothionein 1H)
- ATXN1 (ataxin 1)
- BCL6 (BCL6 transcription repressor)
- TGIF1 (TGFB induced factor homeobox 1)
- MIR196B (microRNA 196b)
- HBP1 (HMG-box transcription factor 1)
- MT1X (metallothionein 1X)
- DUSP6 (dual specificity phosphatase 6)
- HOXA9 (homeobox A9)
- H2BC10 (H2B clustered histone 10)
- TBC1D8 (TBC1 domain family member 8)
- ULK1 (unc-51 like autophagy activating kinase 1)
- H2BC6 (H2B clustered histone 6)
- STON1 (stonin 1)
- H2BC4 (H2B clustered histone 4)
- CCNG2 (cyclin G2)
- PLSCR4 (phospholipid scramblase 4)
- FZD4 (frizzled class receptor 4)
- TSPAN12 (tetraspanin 12)
- TCF7L2 (transcription factor 7 like 2)
- SPSB3 (splA/ryanodine receptor domain and SOCS box containing 3)
- GPRC5A (G protein-coupled receptor class C group 5 member A)
- H2BC7 (H2B clustered histone 7)
- ITGB4 (integrin subunit beta 4)
- H3C10 (H3 clustered histone 10)
- H2BC21 (H2B clustered histone 21)
- CCDC28A (coiled-coil domain containing 28A)
- REPS2 (RALBP1 associated Eps domain containing 2)
- HNRNPD (heterogeneous nuclear ribonucleoprotein D)
- HOXA10-HOXA9 (HOXA10-HOXA9 readthrough)
- DUSP4 (dual specificity phosphatase 4)
- SLC4A7 (solute carrier family 4 member 7)
- TESK2 (testis associated actin remodelling kinase 2)
- TFPI (tissue factor pathway inhibitor)
- KLHL24 (kelch like family member 24)
- H1-10 (H1.10 linker histone)

Down in SKMEL5 cells (4):
CDC25A JMJD6 LINC00273 NAA15

Up in SKMEL5 cells (5):
- CCNG2 (cyclin G2)
- CEP68 (centrosomal protein 68)
- H2AC6 (H2A clustered histone 6)
- KLHL24 (kelch like family member 24)
- SEMA6A (semaphorin 6A)

Down in ssMCF7 cells (11):
- CYP1B1 (cytochrome P450 family 1 subfamily B member 1)
- DNAJA1 (DnaJ heat shock protein family (Hsp40) member A1)
- MCM10 (minichromosome maintenance 10 replication initiation factor)
- NACC2 (NACC family member 2)
- PHLDA2 (pleckstrin homology like domain family A member 2)
- RANBP6 (RAN binding protein 6)
- RBM12 (RNA binding motif protein 12)
- RRP15 (ribosomal RNA processing 15 homolog)
- SPC25 (SPC25 component of NDC80 kinetochore complex)
- SRSF3 (serine and arginine rich splicing factor 3)
- SRSF7 (serine and arginine rich splicing factor 7)
